Organism: Homo sapiens
Source: Harmonizome dataset CMAP Signatures of Differentially Expressed Genes for Small Molecules
Set type: small molecule perturbation
Association: gene-small molecule associations by differential expression of gene following small molecule perturbation
Measurement: gene expression by microarray

Increased expression (99):
- FBN1 (fibrillin 1)
- AKAP9 (A-kinase anchoring protein 9)
- ARHGAP12 (Rho GTPase activating protein 12)
- RIBC2 (RIB43A domain with coiled-coils 2)
- KIAA0485
- ITGA6 (integrin subunit alpha 6)
- LEPROT (leptin receptor overlapping transcript)
- PDS5B (PDS5 cohesin associated factor B)
- PALMD (palmdelphin)
- PAPOLA (poly(A) polymerase alpha)
- ZFYVE21 (zinc finger FYVE-type containing 21)
- PTPN11 (protein tyrosine phosphatase non-receptor type 11)
- ZNF358 (zinc finger protein 358)
- PHF20 (PHD finger protein 20)
- LPIN2 (lipin 2)
- AP1S1 (adaptor related protein complex 1 subunit sigma 1)
- OGFOD2 (2-oxoglutarate and iron dependent oxygenase domain containing 2)
- ZNF589 (zinc finger protein 589)
- PAWR (pro-apoptotic WT1 regulator)
- RFTN1 (raftlin, lipid raft linker 1)
- TM7SF2 (transmembrane 7 superfamily member 2)
- FGF1 (fibroblast growth factor 1)
- HHEX (hematopoietically expressed homeobox)
- TST (thiosulfate sulfurtransferase)
- TNKS2 (tankyrase 2)
- ATP13A3 (ATPase 13A3)
- TRIM32 (tripartite motif containing 32)
- MXD4 (MAX dimerization protein 4)
- CDV3 (CDV3 homolog)
- CDH1 (cadherin 1)
- NXT2 (nuclear transport factor 2 like export factor 2)
- MTNAP1 (mitochondrial nucleoid associated protein 1)
- CYP1A2 (cytochrome P450 family 1 subfamily A member 2)
- B4GALNT1 (beta-1,4-N-acetyl-galactosaminyltransferase 1)
- ZNF84 (zinc finger protein 84)
- PRR15L (proline rich 15 like)
- NEMP1 (nuclear envelope integral membrane protein 1)
- SQLE (squalene epoxidase)
- PRKCH (protein kinase C eta)
- CFLAR (CASP8 and FADD like apoptosis regulator)
- CNOT4 (CCR4-NOT transcription complex subunit 4)
- MCM9 (minichromosome maintenance 9 homologous recombination repair factor)
- TRIM2 (tripartite motif containing 2)
- SCAMP1 (secretory carrier membrane protein 1)
- NRP1 (neuropilin 1)
- KIF22 (kinesin family member 22)
- MET (MET proto-oncogene, receptor tyrosine kinase)
- PIAS1 (protein inhibitor of activated STAT 1)
- CITED2 (Cbp/p300 interacting transactivator with ED-rich tail 2)
- ASPH (aspartate beta-hydroxylase)
- MAX (MYC associated transcriptional regulator X)
- CDC37L1 (cell division cycle 37 like 1, HSP90 cochaperone)
- PPP3R1 (protein phosphatase 3 regulatory subunit B, alpha)
- PTPRN2 (protein tyrosine phosphatase receptor type N2)
- CHRNA1 (cholinergic receptor nicotinic alpha 1 subunit)
- NUP98 (nucleoporin 98 and 96 precursor)
- GDAP1 (ganglioside induced differentiation associated protein 1)
- DTX2P1-UPK3BP1-PMS2P11 (DTX2P1-UPK3BP1-PMS2P11 readthrough, transcribed pseudogene)
- SLC43A3 (solute carrier family 43 member 3)
- MATN3 (matrilin 3)
- ITM2B (integral membrane protein 2B)
- ADAM10 (ADAM metallopeptidase domain 10)
- IL33 (interleukin 33)
- GSR (glutathione-disulfide reductase)
- ZC2HC1C (zinc finger C2HC-type containing 1C)
- BCAS4 (breast carcinoma amplified sequence 4)
- RARG (retinoic acid receptor gamma)
- FSCN1 (fascin actin-bundling protein 1)
- NFYA (nuclear transcription factor Y subunit alpha)
- FBXL18 (F-box and leucine rich repeat protein 18)
- AEN (apoptosis enhancing nuclease)
- TMEM209 (transmembrane protein 209)
- ARHGEF9 (Cdc42 guanine nucleotide exchange factor 9)
- CDC5L (cell division cycle 5 like)
- LARP4B (La ribonucleoprotein 4B)
- BMAL1 (basic helix-loop-helix ARNT like 1)
- LIN7C (lin-7 cell polarity scaffold C)
- RDX (radixin)
- BTD (biotinidase)
- DGKA (diacylglycerol kinase alpha)
- MBNL1 (muscleblind like splicing regulator 1)
- UBAP1 (ubiquitin associated protein 1)
- CAPN2 (calpain 2)
- H3C8 (H3 clustered histone 8)
- CNNM2 (cyclin and CBS domain divalent metal cation transport mediator 2)
- JRK (Jrk helix-turn-helix protein)
- NNT (nicotinamide nucleotide transhydrogenase)
- GM2A (ganglioside GM2 activator)
- ZNF107 (zinc finger protein 107)
- VGLL3 (vestigial like family member 3)
- APBB3 (amyloid beta precursor protein binding family B member 3)
- FABP4 (fatty acid binding protein 4)
- ZNF286A (zinc finger protein 286A)
- SLC35E1 (solute carrier family 35 member E1)
- NUDT4 (nudix hydrolase 4)
- CORO1A (coronin 1A)
- MAP3K2 (mitogen-activated protein kinase kinase kinase 2)
- SGSM3 (small G protein signaling modulator 3)
- CLIC4 (CLIC family member 4)

Decreased expression (98):
- ACAD10 (acyl-CoA dehydrogenase family member 10)
- AKR1B10 (aldo-keto reductase family 1 member B10)
- ALPK1 (alpha kinase 1)
- ALS2CL (ALS2 C-terminal like)
- AMDHD2 (amidohydrolase domain containing 2)
- BDNF (brain derived neurotrophic factor)
- BTBD2 (BTB domain containing 2)
- CCNJL (cyclin J like)
- CFL1 (cofilin 1)
- CGREF1 (cell growth regulator with EF-hand domain 1)
- CLEC16A (C-type lectin domain containing 16A)
- CLN6 (CLN6 transmembrane ER protein)
- CTSF (cathepsin F)
- DEAF1 (DEAF1 transcription factor)
- DEF6 (DEF6 guanine nucleotide exchange factor)
- DNAL4 (dynein axonemal light chain 4)
- DNMBP (dynamin binding protein)
- DYRK4 (dual specificity tyrosine phosphorylation regulated kinase 4)
- EFNB1 (ephrin B1)
- ERN2 (endoplasmic reticulum to nucleus signaling 2)
- ETNK2 (ethanolamine kinase 2)
- FAAP100 (FA core complex associated protein 100)
- FARP2 (FERM, ARH/RhoGEF and pleckstrin domain protein 2)
- FLJ22184
- FOXC1 (forkhead box C1)
- FUZ (fuzzy planar cell polarity protein)
- GAL3ST4 (galactose-3-O-sulfotransferase 4)
- GBF1 (golgi brefeldin A resistant guanine nucleotide exchange factor 1)
- GID4 (GID complex subunit 4 homolog)
- H2AC11 (H2A clustered histone 11)
- H3C2 (H3 clustered histone 2)
- HDAC7 (histone deacetylase 7)
- IL1RAPL2 (interleukin 1 receptor accessory protein like 2)
- IL32 (interleukin 32)
- INF2 (inverted formin 2)
- KBTBD4 (kelch repeat and BTB domain containing 4)
- KCTD15 (potassium channel tetramerization domain containing 15)
- KCTD20 (potassium channel tetramerization domain containing 20)
- KIAA0894
- KIFC3 (kinesin family member C3)
- MANBA (mannosidase beta)
- MEIS1 (Meis homeobox 1)
- MGC12488
- MICAL3 (microtubule associated monooxygenase, calponin and LIM domain containing 3)
- MRPL46 (mitochondrial ribosomal protein L46)
- MUC3B (mucin 3B, cell surface associated)
- MXRA8 (matrix remodeling associated 8)
- NCS1 (neuronal calcium sensor 1)
- NPM3 (nucleophosmin/nucleoplasmin 3)
- NSD1 (nuclear receptor binding SET domain protein 1)
- NUBP2 (NUBP iron-sulfur cluster assembly factor 2, cytosolic)
- ODF2 (outer dense fiber of sperm tails 2)
- OLFML2A (olfactomedin like 2A)
- OPA3 (outer mitochondrial membrane lipid metabolism regulator OPA3)
- P3H4 (prolyl 3-hydroxylase family member 4 (inactive))
- PCOLCE (procollagen C-endopeptidase enhancer)
- PDGFRL (platelet derived growth factor receptor like)
- PEX26 (peroxisomal biogenesis factor 26)
- PIN1 (peptidylprolyl cis/trans isomerase, NIMA-interacting 1)
- PLCG2 (phospholipase C gamma 2)
- POLH (DNA polymerase eta)
- PRICKLE3 (prickle planar cell polarity protein 3)
- RBL1 (RB transcriptional corepressor like 1)
- RNF19A (ring finger protein 19A, RBR E3 ubiquitin protein ligase)
- RNF25 (ring finger protein 25)
- SDC3 (syndecan 3)
- SELENOP (selenoprotein P)
- SLC1A3 (solute carrier family 1 member 3)
- SMA4
- SMARCB1 (SWI/SNF related BAF chromatin remodeling complex subunit B1)
- SMPDL3B (sphingomyelin phosphodiesterase acid like 3B)
- SPATA2L (spermatogenesis associated 2 like)
- SPEG (striated muscle enriched protein kinase)
- SPSB1 (splA/ryanodine receptor domain and SOCS box containing 1)
- TAGLN3 (transgelin 3)
- TBC1D2 (TBC1 domain family member 2)
- TCTN2 (tectonic family member 2)
- THAP4 (THAP domain containing 4)
- TMCC2 (transmembrane and coiled-coil domain family 2)
- TPRA1 (transmembrane protein adipocyte associated 1)
- TSC22D4 (TSC22 domain family member 4)
- TSKU (tsukushi, small leucine rich proteoglycan)
- TUBG2 (tubulin gamma 2)
- UBTD1 (ubiquitin domain containing 1)
- USB1 (U6 snRNA biogenesis phosphodiesterase 1)
- USP19 (ubiquitin specific peptidase 19)
- VASH2 (vasohibin 2)
- VASP (vasodilator stimulated phosphoprotein)
- ZFYVE16 (zinc finger FYVE-type containing 16)
- ZMAT5 (zinc finger matrin-type 5)
- ZNF205 (zinc finger protein 205)
- ZNF324 (zinc finger protein 324)
- ZNF552 (zinc finger protein 552)
- ZNF574 (zinc finger protein 574)
- ZNF669 (zinc finger protein 669)
- ZNF701 (zinc finger protein 701)
- ZNF747 (zinc finger protein 747)
- ZNF862 (zinc finger protein 862)

Set: heptaminol-1825
